Organism: Homo sapiens
Source: Harmonizome dataset CMAP Signatures of Differentially Expressed Genes for Small Molecules
Set type: small molecule perturbation
Association: gene-small molecule associations by differential expression of gene following small molecule perturbation
Measurement: gene expression by microarray

Increased expression (99):
HPX, GZMK, PACC1, RMND5A, FASLG, NPHP1, CCR7, PURA, HLF, MDM2, TAGLN3, TNFRSF25, APC2, PDE4DIP, CHD5, PLA2G6, ALDH1L1, PLXNB1, SLC12A3, CD22, SERHL2, ERBB4, APBA2, LAT2, ZNF423,
ACO2, MST1, IL23A, SCAND2P, COL14A1, TRMT9B, PCSK5, RPLP2, GLI2, SCRG1, COL3A1, AGT, CAMKV, B9D1, NPR3, SLC6A2, CSF2RB, KCND2, RBMS2, ADORA1, ITGA2B, RPH3A, PLCD1, TMPRSS6, HERC3,
FRMD1, MC5R, HHAT, SMPD1, PHACTR1, ACP3, WSCD1, MRPL41, ADAMTS5, LAIR1, ALDH6A1, DOK4, SGK2, LRP2, APOL2, SCN4A, INHBA, SHMT1, PPP2R1B, SLC24A1, HSD3B1, SPEG, ADGRB2, PCSK6, ZMIZ2,
STAC, GAS7, RUNX2, NIBAN1, HYAL3, TDRD12, DNAH7, ARVCF, LRCH4, KPNA5, CYP2C9, H3-4, CPA4, KMO, GABRG2, PAK4, HUS1, DUSP9, PPARD, RNASE2, KRT75, F13A1, KCNAB1, CTNS

Decreased expression (99):
- ADCY6 (adenylate cyclase 6)
- ADCY7 (adenylate cyclase 7)
- AMDHD2 (amidohydrolase domain containing 2)
- APOLD1 (apolipoprotein L domain containing 1)
- ARID3B (AT-rich interaction domain 3B)
- BAGE (B melanoma antigen)
- BBS7 (Bardet-Biedl syndrome 7)
- BTBD8 (BTB domain containing 8)
- CA5BP1 (carbonic anhydrase 5B pseudogene 1)
- CATSPERZ (catsper channel auxiliary subunit zeta)
- CCDC69 (coiled-coil domain containing 69)
- CCDC85C (coiled-coil domain containing 85C)
- CCNO (cyclin O)
- CDC42EP1 (CDC42 effector protein 1)
- CDH18 (cadherin 18)
- CDK20 (cyclin dependent kinase 20)
- CFHR4 (complement factor H related 4)
- CLCN6 (Cl-/H+ antiporter 6)
- CNTFR (ciliary neurotrophic factor receptor)
- CORO7 (coronin 7)
- DDX51 (DEAD-box helicase 51)
- DHX35 (DEAH-box helicase 35)
- DNAJC28 (DnaJ heat shock protein family (Hsp40) member C28)
- DNM3 (dynamin 3)
- DPY19L1P1 (DPY19L1 pseudogene 1)
- DTX2 (deltex E3 ubiquitin ligase 2)
- EGFL7 (EGF like domain multiple 7)
- ELSPBP1 (epididymal sperm binding protein 1)
- ERMAP (erythroblast membrane associated protein (Scianna blood group))
- EXOC6B (exocyst complex component 6B)
- FBXL15 (F-box and leucine rich repeat protein 15)
- FOXI1 (forkhead box I1)
- FSHB (follicle stimulating hormone subunit beta)
- GASK1B (golgi associated kinase 1B)
- GPR143 (G protein-coupled receptor 143)
- H2AC14 (H2A clustered histone 14)
- H2AC15 (H2A clustered histone 15)
- H3C2 (H3 clustered histone 2)
- HDAC5 (histone deacetylase 5)
- HEY2 (hes related family bHLH transcription factor with YRPW motif 2)
- HOXA4 (homeobox A4)
- HSPA1L (heat shock protein family A (Hsp70) member 1 like)
- ITGA3 (integrin subunit alpha 3)
- ITGA5 (integrin subunit alpha 5)
- KANSL1L (KAT8 regulatory NSL complex subunit 1 like)
- KDM8 (lysine demethylase 8 (putative))
- KRT24 (keratin 24)
- LAMP3 (lysosome associated membrane protein 3)
- MAFG (MAF bZIP transcription factor G)
- MANBA (mannosidase beta)
- MAP3K1 (mitogen-activated protein kinase kinase kinase 1)
- MAP3K6 (mitogen-activated protein kinase kinase kinase 6)
- MTCP1 (mature T cell proliferation 1)
- MYL5 (myosin light chain 5)
- NKAIN1 (sodium/potassium transporting ATPase interacting 1)
- NOL10 (nucleolar protein 10)
- NOTCH1 (notch receptor 1)
- ONECUT2 (one cut homeobox 2)
- OR1D2 (olfactory receptor family 1 subfamily D member 2)
- PAIP2B (poly(A) binding protein interacting protein 2B)
- PGGHG (protein-glucosylgalactosylhydroxylysine glucosidase)
- PGP (phosphoglycolate phosphatase)
- PLA2G4C (phospholipase A2 group IVC)
- PLEKHF1 (pleckstrin homology and FYVE domain containing 1)
- PNPLA6 (patatin like domain 6, lysophospholipase)
- PRR14L (proline rich 14 like)
- PRR4 (proline rich 4)
- PSCA (prostate stem cell antigen)
- RAD54L2 (RAD54 like 2)
- RGS19 (regulator of G protein signaling 19)
- RIPK1 (receptor interacting serine/threonine kinase 1)
- RND1 (Rho family GTPase 1)
- RPL10L (ribosomal protein L10 like)
- RUNDC3B (RUN domain containing 3B)
- S100A7 (S100 calcium binding protein A7)
- SAYSD1 (SAYSVFN motif domain containing 1)
- SEC14L2 (SEC14 like lipid binding 2)
- SEMA4D (semaphorin 4D)
- SH3TC1 (SH3 domain and tetratricopeptide repeats 1)
- SIGLEC15 (sialic acid binding Ig like lectin 15)
- SLC26A6 (solute carrier family 26 member 6)
- SLC5A5 (solute carrier family 5 member 5)
- SLC67A1-AS (SLC67A1 antisense RNA)
- SMIM14 (small integral membrane protein 14)
- SOAT2 (sterol O-acyltransferase 2)
- STARD3 (StAR related lipid transfer domain containing 3)
- STRA6 (signaling receptor and transporter of retinol STRA6)
- TAF4B (TATA-box binding protein associated factor 4b)
- THRAP3 (thyroid hormone receptor associated protein 3)
- TM4SF5 (transmembrane 4 L six family member 5)
- TMEM121 (transmembrane protein 121)
- TUT1 (terminal uridylyl transferase 1, U6 snRNA-specific)
- VIM (vimentin)
- WFDC2 (WAP four-disulfide core domain 2)
- XAB2 (XPA binding protein 2)
- ZBTB48 (zinc finger and BTB domain containing 48)
- ZFHX4 (zinc finger homeobox 4)
- ZNF286A (zinc finger protein 286A)
- ZSWIM1 (zinc finger SWIM-type containing 1)

Gene list: ciclacillin-4358
